Organism: Homo sapiens
Source: Enrichr library TF Perturbations Followed by Expression
Set type: genes differentially expressed after knockdown, knockout, mutation or overexpression of the named gene
Resource: http://www.ncbi.nlm.nih.gov/geo/

Up-regulated or higher (247):
PFN1, VCL, RPL22, CDC37, SERPINH1, THBS1, NOMO2, HSPB1, NFE2L1, LASP1, CCND1, MGP, PREX1, ITGA3, GNS, RPLP0, ZYX, LIMCH1, EGFL7, MYCT1, LAMC1, HLA-C, NPDC1, CLIC4, HMOX1,
HLA-A, B2M, PIGT, IFITM3, ITGB1, ATP5F1B, GRN, RABL6, RPSA, HSP90B1, TMED9, CTSA, RPL18A, NECTIN2, DAB2, NT5E, MCAM, MGAT4B, WLS, BGN, AP2M1, CNN2, LAMA5, TUBB6, RPL13A,
CFL1, P4HB, KCTD12, PRCP, TUBB2A, F2R, APP, VPS41, TGM2, EPHB4, RCN1, ANKRD1, CALR, CCN1, PLD3, ATP6AP1, TGFBR2, PECAM1, LRRC32, EFNB2, BTG2, CLU, TMEM123, EPAS1, PTPRF,
APLP2, ATP1B3, STOM, RPL37, COX7C, ARPC5, KDR, CAV1, ARPC3, RGS3, LAPTM4A, ALDH1A1, BSG, ACTR3, CAVIN1, PROCR, TLN1, ITM2B, CDH5, ARHGDIA, PTPRM, CLDN11, ABLIM1, PLXNB2, MMP1,
TPM4, ANXA2, PEAR1, SDF4, IGFBP4, EFCAB14, WDR1, CTSD, VASH1, TIMP2, NID1, RPS19, ANXA1, PPP1R3B, EDN1, TM4SF1, ERV3-1, DDOST, MYADM, PLBD2, EMCN, RPL41, MYL6, PIEZO1, TFPI,
MYL9, TPM2, SRP14, B4GALT5, INF2, GBP1, CORO1C, FAM43A, IGFBP7, TPM1, CAVIN2, RPL8, MEGF8, PRSS23, SPOCD1, GBP2, QSOX1, RPS27A, LPCAT2, CD93, COLGALT1, RSU1, SEPTIN9, VWF, CAV2,
GPX1, TSPAN18, SEC14L1, SEL1L3, COL18A1, BCAR1, MYL12A, FLRT2, PDLIM7, TMBIM6, ADGRF5, PDIA4, ATP8B1, EMC10, NCSTN, ITGB3, CDC50A, MT-ND6, SEMA6B, F11R, CLTA, LIMA1, ACTG1, MYH9, IL33R,
DCHS1, TMSB10, ADAM9, GLCE, UCHL1, GIPC1, SORT1, TXNDC5, PLS3, OS9, FBLIM1, PTX3, LYVE1, EPN1, APLN, RPN2, AGRN, SLC40A1, DNAJC10, FTL, CLEC14A, GSN, CYB5R3, PTPRB, GALNT1,
ADGRG6, EXT3, FCGRT, RPL21, PPP1R16B, TMSB4X, SHANK3, AP2S1, MMRN1, PLOD1, RPLP1, EFEMP1, FLNA, MAN2B2, EMP1, CPT1A, LMNA, ACTN4, RPL28, CCN2, EHD2, CSRP1, DNAJB4, HEXB, EHD1,
ACTN1, ECE1, ICAM2, ADAM15, ACSM3, JAG2, NOMO1, LAMB1, RPS28, CDH13, SULF2, PLXND1, SERF2, TANC1, CRIM1, SNRNP70, HLA-B, CD34, RPLP2, CALD1, DSTN, ITGA6

Down-regulated or lower (353):
ANKRD11, ARHGDIB, MT-CO3, FURIN, HMGA1, RAB3B, GNB4, MMP10, LIMS1, RAI14, HIPK2, RAP1B, PPY, FABP5P11, TRIP12, ADGRL4, TNFRSF10B, EIF3E, MT-ND5, CST3, SNRNP200, TBC1D16, UTRN, KDM1A, NAMPT,
PLOD2, COL4A2, DKK3, CERK, SEPTIN11, MT-ND4, RPS6, RIPOR1, LTBP2, ATP1A1, STC1, SLC7A11, CD9, DCBLD1, HDAC2, RAB31, FAM168B, BZW1, ARCN1, MDK, PTPN14, SEC24D, NAV1, MPZL1, PCBP1,
PALM2AKAP2, MT2A, SLC22A5, PDIA6, SH3GL1, MPRIP, PRKDC, SMAD3, ANTXR2, SEC16A, EEF1G, CDC42EP3, GNAS, HUWE1, SEC61A1, RPS8, GNG11, RAB6A, GSTP1, HEG1, PIKFYVE, FKBP1A, PEG10, HSPA8, MTRNR2L12,
CD109, MYO10, IDS, PANK3, RPL3, GRB10, CAPZA1, AHNAK, MAP1B, ARF4, ZNF618, GRPEL2, PTPRK, ITGA5, DYNC1H1, NT5DC2, CCT2, VDAC1, TCP1, DENND11, ADAR, TUBA1B, LYPLA1, LYPLA2, BCAT1,
ESM1, LTBP1, H3-3A, FTH1, TNFRSF21, MARCKS, PAFAH1B2, CEP170, TIPE3, LIPG, IL6ST, ROBO4, DUSP6, FAM114A1, BHLHE40, EIF3L, USP9X, SEC23A, SNAP23, BAG6, RANBP2, PTPRE, YWHAZ, TBC1D9, YES1,
PEAK1, ITPRIPL2, USP22, PKM, MMP14, TGFB1, RACK1, TOP2B, SACS, DDI2, PCDH10, HMGB1, NCKAP1, RNF11, RHOB, CHST1, SH3PXD2B, HSPG2, SLC4A7, WDR26, TNFSF15, PGD, PGAM4, COL5A1, CXCR4,
SMURF2, NOTCH2, DST, COPA, STT3B, HSPH1, F2RL1, RNASE1, AP2B1, COL4A1, GLUL, SEC31A, PDE4B, GDF15, VIM, JAK1, PPP1CB, JAG1, TSPAN3, EIF6, RPL5, PGM2L1, GALNT18, KHNYN, MLEC,
PYGB, HSP90AB1, USP34, FN1, MT-CYB, ADAMTS4, TCF7L2, POLR2A, UBA1, SARAF, TFPI2, ITGA2, PPFIBP1, ARHGAP18, PLCG1, MLLT11, SYT11, ANKRD52, PAPSS2, SPARC, NUDT4, NUMB, AGO2, MMP2, KLF6,
MTPN, MAGED1, PRXL2A, TP53I11, PGK1, AFF4, RPL15, PALMD, SPOCK1, RPS3A, DDB1, MACF1, RPS7, AKT1, CTSB, DOCK4, EDEM1, RPL7A, ABL2, PTP4A1, PSMD2, EEF2, SLC25A6, MAP1LC3B, CMTM6,
CLTC, HSPD1, TUBA1A, TTC3, DDX6, MAP4K4, PGF, GCN1, HNRNPH1, CGGBP1, ITPR3, PSME4, ANPEP, CAP1, PTBP1, PERP, ENG, MT-CO2, MT-ATP6, ZFAND5, SOX4, GIMAP6, PTTG1IP, AHNAK2, PLXNA2,
ITGAV, MT-CO1, ANXA5, SVIL, PRKAR1A, MYL12B, RPL6, PABPC1, FGD5, IQGAP1, CALM1, ARHGEF28, RPL9, MYO1E, NDST1, HECTD1, SURF4, WASHC4, IGF2, PHLDB1, EIF4G1, PTBP3, TAGLN2, FSCN1, KIF3C,
ANGPT2, MBNL1, CHD3, AKAP12, RHOA, RGS5, GJA1, EIF4B, PLAUR, CLIC1, NAP1L1, CD55, SKIL, GAPDH, RPS6KA3, PDGFB, PRRC2C, FADS2, TPT1, ZEB1, UBC, KRT7, ITPRID2, TNFRSF10D, BCL6B,
RPL7, ARHGEF12, CUL4B, DOCK9, SH2B3, PXDN, NOL4L, CDYL2, HNRNPA1, BMPR2, SRPX2, SERPINE1, DDX3X, WNK1, MTDH, HSP90AA1, CAPRIN1, NES, SPTBN1, MORF4L2, TRIO, RELN, BPGM, COPB1, PRPF8,
TSPAN14, FAR2, EIF4G2, CTNND1, HNRNPA2B1, DHX9, GOSR2, BACE2, SQSTM1, MYO1D, STARD7, ATP2A2, PIM3, LAPTM5, TMEM263, RPL4, ARHGAP29, GARS1, IVNS1ABP, VPS13C, DNPEP, EEF1A1, PLEKHG1, CSDE1, PHLDA1,
ACTB, MYO6, CTTN

Gene set: EZH2 SHRNA HUVEC HUMAN GSE71164 RNASEQ
Study: GSE71164
